CPC006 HCT116 6H-BRD-K56343971-10.0
Homo sapiens, Enrichr library LINCS L1000 Chem Pert

Set type: genes differentially expressed after treatment with a drug or compound
Resource: https://clue.io/

Up-regulated or higher (125):
- HMGA2 (high mobility group AT-hook 2)
- COX7C (cytochrome c oxidase subunit 7C)
- ITGB1BP1 (integrin subunit beta 1 binding protein 1)
- CREB1 (cAMP responsive element binding protein 1)
- RBCK1 (RANBP2-type and C3HC4-type zinc finger containing 1)
- AP3B1 (adaptor related protein complex 3 subunit beta 1)
- ADGRG1 (adhesion G protein-coupled receptor G1)
- PTPRO (protein tyrosine phosphatase receptor type O)
- PPID (peptidylprolyl isomerase D)
- ASAP2 (ArfGAP with SH3 domain, ankyrin repeat and PH domain 2)
- GTPBP8 (GTP binding protein 8)
- GM2A (ganglioside GM2 activator)
- FERMT2 (FERM domain containing kindlin 2)
- LPCAT4 (lysophosphatidylcholine acyltransferase 4)
- CCKAR (cholecystokinin A receptor)
- MTF2 (metal response element binding transcription factor 2)
- HAVCR1 (hepatitis A virus cellular receptor 1)
- UCP3 (uncoupling protein 3)
- IL22RA1 (interleukin 22 receptor subunit alpha 1)
- DPYSL4 (dihydropyrimidinase like 4)
- IGF1R (insulin like growth factor 1 receptor)
- IL16 (interleukin 16)
- PATJ (PATJ crumbs cell polarity complex component)
- NBR1 (NBR1 autophagy cargo receptor)
- CMAS (cytidine monophosphate N-acetylneuraminic acid synthetase)
- TM4SF1 (transmembrane 4 L six family member 1)
- MTMR7 (myotubularin related protein 7)
- KBTBD2 (kelch repeat and BTB domain containing 2)
- POU4F2 (POU class 4 homeobox 2)
- ZNF443 (zinc finger protein 443)
- BBIP1 (BBSome interacting protein 1)
- MRPL15 (mitochondrial ribosomal protein L15)
- ZWINT (ZW10 interacting kinetochore protein)
- MAP2K2 (mitogen-activated protein kinase kinase 2)
- SNHG20 (small nucleolar RNA host gene 20)
- BEX4 (brain expressed X-linked 4)
- MT1G (metallothionein 1G)
- KDM5B (lysine demethylase 5B)
- MVB12B (multivesicular body subunit 12B)
- PSMG1 (proteasome assembly chaperone 1)
- MNAT1 (MNAT1 component of CDK activating kinase)
- NALF2 (NALCN channel auxiliary factor 2)
- ADRA1A (adrenoceptor alpha 1A)
- GFAP (glial fibrillary acidic protein)
- LAMP2 (lysosome associated membrane protein 2)
- ZWILCH (zwilch kinetochore protein)
- EI24 (EI24 autophagy associated transmembrane protein)
- MUSK (muscle associated receptor tyrosine kinase)
- KCNJ12 (potassium inwardly rectifying channel subfamily J member 12)
- ITIH3 (inter-alpha-trypsin inhibitor heavy chain 3)
- PPIA (peptidylprolyl isomerase A)
- CAD (carbamoyl-phosphate synthetase 2, aspartate transcarbamylase, and dihydroorotase)
- DCAF8 (DDB1 and CUL4 associated factor 8)
- XK (X-linked Kx blood group antigen, Kell and VPS13A binding protein)
- C2CD5 (C2 calcium dependent domain containing 5)
- C4BPA (complement component 4 binding protein alpha)
- COCH (cochlin)
- DTNA (dystrobrevin alpha)
- PPFIBP2 (PPFIB scaffold protein 2)
- P2RY2 (purinergic receptor P2Y2)
- P2RY14 (purinergic receptor P2Y14)
- ISYNA1 (inositol-3-phosphate synthase 1)
- OGFRL1 (opioid growth factor receptor like 1)
- HTR3A (5-hydroxytryptamine receptor 3A)
- ASRGL1 (asparaginase and isoaspartyl peptidase 1)
- CYP2W1 (cytochrome P450 family 2 subfamily W member 1)
- ERG28 (ergosterol biosynthesis 28 homolog)
- PRPF18 (pre-mRNA processing factor 18)
- CAST (calpastatin)
- ACKR4 (atypical chemokine receptor 4)
- RADX (RPA1 related single stranded DNA binding protein, X-linked)
- DBH (dopamine beta-hydroxylase)
- TALDO1 (transaldolase 1)
- CRTAP (cartilage associated protein)
- LMO4 (LIM domain only 4)
- DBI (diazepam binding inhibitor, acyl-CoA binding protein)
- CHML (CHM like Rab escort protein)
- STX1A (syntaxin 1A)
- CHD5 (chromodomain helicase DNA binding protein 5)
- HTR5A (5-hydroxytryptamine receptor 5A)
- NCR3 (natural cytotoxicity triggering receptor 3)
- CDK17 (cyclin dependent kinase 17)
- EIF3M (eukaryotic translation initiation factor 3 subunit M)
- PLCE1 (phospholipase C epsilon 1)
- NSUN6 (NOP2/Sun RNA methyltransferase 6)
- LRPAP1 (LDL receptor related protein associated protein 1)
- PDE4DIP (phosphodiesterase 4D interacting protein)
- EPS15 (epidermal growth factor receptor pathway substrate 15)
- CDK5R1 (cyclin dependent kinase 5 regulatory subunit 1)
- FOXG1 (forkhead box G1)
- CBLL1 (Cbl proto-oncogene like 1)
- CRBN (cereblon)
- KAT8 (lysine acetyltransferase 8)
- AKAP13 (A-kinase anchoring protein 13)
- BICD2 (BICD cargo adaptor 2)
- CLCNKB (chloride voltage-gated channel Kb)
- CDC14A (cell division cycle 14A)
- SNCA (synuclein alpha)
- MEIS3P1 (Meis homeobox 3 pseudogene 1)
- TICAM1 (TIR domain containing adaptor molecule 1)
- NPBWR2 (neuropeptides B and W receptor 2)
- CCNC (cyclin C)
- NPHP4 (nephrocystin 4)
- FAM234B (family with sequence similarity 234 member B)
- ZXDB (zinc finger X-linked duplicated B)
- HNRNPA3 (heterogeneous nuclear ribonucleoprotein A3)
- HDC (histidine decarboxylase)
- POU3F2 (POU class 3 homeobox 2)
- FTSJ1 (FtsJ RNA 2'-O-methyltransferase 1)
- SYNRG (synergin gamma)
- GJB3 (gap junction protein beta 3)
- GRID2 (glutamate ionotropic receptor delta type subunit 2)
- XPNPEP2 (X-prolyl aminopeptidase 2)
- ZXDC (ZXD family zinc finger C)
- IDH3A (isocitrate dehydrogenase (NAD(+)) 3 catalytic subunit alpha)
- DLD (dihydrolipoamide dehydrogenase)
- ALG12 (ALG12 alpha-1,6-mannosyltransferase)
- IL27RA (interleukin 27 receptor subunit alpha)
- CALU (calumenin)
- WFDC8 (WAP four-disulfide core domain 8)
- NRXN2 (neurexin 2)
- ADAMTS8 (ADAM metallopeptidase with thrombospondin type 1 motif 8)
- PRPSAP2 (phosphoribosyl pyrophosphate synthetase associated protein 2)
- TANC2 (tetratricopeptide repeat, ankyrin repeat and coiled-coil containing 2)
- ADH5 (alcohol dehydrogenase 5 (class III), chi polypeptide)

Down-regulated or lower (64):
ADCK2, AJAP1, AKR1B1, AMT, AMZ2, AP3S2, APOO, AQP1, ARHGAP33, ARHGAP35, ATXN7L1, BBX, BCKDHB, BTC, CCND3, CDC45, CENPC, CREBL2, CYLD, DENND1A, DNAJC1, DNAJC28, DSG2, DTNB, DUSP4,
EED, EEF1D, EFNB2, EIF4EBP1, EML3, EN1, ESRRA, ESS2, EXOC3, FHL2, FKBP4, FMO2, FZD7, GABRR2, GFRA2, GGTLC2, GIT2, HADHA, HCG4B, HFE, HLA-DMA, HSPH1, IGHM, INPP1, KLHL21,
LINC01565, NOP14-AS1, PHGDH, PKLR, POLG2, QTGAL, RPL18, SLC35F2, SOX11, ZNF586, ZNF862, ZNF91, ZSCAN12, ZYX
